Organism: Homo sapiens
Source: Enrichr library RummaGEO DrugPerturbations 2025
Set type: genes differentially expressed after treatment with a drug or compound
Resource: https://rummageo.com/

Up-regulated or higher (15):
ARL5B CRLF2 FMR1 GBP2 IL23A LEF1 LTA MAP4K4 NCOA7 PCDH17 SEC14L2 SHFL TASOR2 TMEM47 XRN1

Set: GSE210476 11 V 1 RUTAECARPINE HUMAN
Study: GSE210476
